A549 EED226 10UM 72H
Homo sapiens, Enrichr library Sciplex Drug Perturbation Signatures 2025

Set type: genes differentially expressed after treatment with a drug or compound
Resource: https://jaspar.elixir.no/

Up-regulated or higher (500):
MYCBP2, DSPP, TMEM131, STK39, SPIRE1, PSD3, MAGI3, MYO6, ABLIM1, ELL2, LGALS12, KIAA0930, SHLD1, ARID4B, FAM168B, LARGE1, SACS, CTNNA1, NPAS2, FHIT, DENND1B, EIF2AK3, ENSA, MECP2, RNF24,
MBTD1, TENM3, RHPN2, SMAD2, ROCK2, RBMS1, TMEM65, P3H4, FBXW7, GRB10, FUBP3, GARNL3, ASH2L, FMNL2, UGCG, KLF7, SESTD1, PRAG1, WDR59, RAP1B, GOLGB1, NFX1, CA12, ARHGEF28, AUH,
SHANK2, MED13, TCP11L1, ST3GAL1, LMBR1, LIMS1, SMYD3, LDLRAD4, PAPPA, KMT5B, METTL16, KLHL42, HSP90B1, ZFAND3, VPS51, CRK, SULF2, MYO1E, RBM20, TIMM17A, MSH3, TANC2, TACC2, RPS7, P3H2,
NOP53, CUX1, YME1L1, SYNE2, PIP5K1A, SIDT1, WSB1, SLC39A11, PPIB, CNKSR3, PITPNC1, NBEA, ARHGAP26, MKLN1, JARID2, SCAF11, NEO1, CYBA, MAP4, RPLP0, MRPL13, SNX13, GFPT1, LANCL1, VCAN,
SLC12A2, TPST1, RPS19, DNAJC22, CST1, EPC2, PRKCA, ARHGEF12, RORA, WAPL, TMPRSS4, NBAS, TBC1D16, ST6GAL2, CPLX2, KIDINS220, GLI2, BICD1, IGFBP3, MCU, PAPSS2, LGALS3BP, RPL15, ACTG1, TSG101,
OPA3, DGKD, PDIA4, SLC33A1, ITCH, ETFA, MLPH, PTPRK, NPEPPS, LIMCH1, UBP1, TNFAIP8, GALNT1, AKT3, PON2, PDZD8, SLCO3A1, NR4A2, ZFHX3, UBE2E1, TCF7L2, TET3, PCDH9, RPS8, GARRE1,
PDK4, IGF2BP2, UBAP2, ESYT2, NLN, PTPRM, MYO9A, MTDH, GNB1, PHF14, TP63, JAZF1, BCAS3, LRRFIP2, REEP3, UNC13A, RASEF, KAT6B, CNTNAP3B, RAB27B, ST3GAL5, ARFGEF3, RPL34, FLVCR1, ARIH1,
NFAT5, JMJD1C, PPARG, INPP4B, SLC35F5, RERE, GMDS, TBC1D8, NTRK3, GNA13, SPATS2, HM13, TAF1, RAP1GAP2, STT3B, ITGB5, WDR72, DKK1, FBXO16, NR1D2, TM9SF3, EML4, RPS11, FA2H, MIB1,
RPS18, CRY1, TJP1, AGAP1, TRIO, PLCB1, CEMIP, NRAS, ZC3H14, YARS1, EPB41, NSMAF, CDC27, PLEKHH2, ABCC3, TMOD3, PHLPP1, RPL6, URI1, LDLR, RPSA, DENND4A, GABPB1, GPD2, FANCL,
BRD4, FNDC3B, RPN1, SHLD2, PTGES2, KIF13B, USP53, MLLT3, SOX4, FCHO2, RPS21, MPHOSPH8, DSCAM, GABRB3, LRMDA, CLDN2, EFNA5, FBXO28, RPS20, AKAP13, RPL36A, COBLL1, RBM39, PCSK6, RAI14,
PHACTR2, USP15, DNAJC3, NEDD9, PPP2R5C, THSD4, EVI5, MAPK8, NRG1, NUCB2, STOX2, PPP1R13B, DIAPH2, H3-3B, CHKA, TESC, FSTL4, MAP2K4, NOSTRIN, CCSER1, SH3RF1, TBL1X, TSPAN14, CYP20A1, PTGS2,
FBXO11, SIRT1, DOCK5, SLC22A3, MTUS1, PDLIM5, HIPK2, PLEKHA5, RAB21, SCAF4, DENND4C, GRAMD1A, SAMD4A, OSBPL9, MACROD2, CYRIB, RNF19A, DUSP16, RASSF3, AK1, PABPC1, FAM114A1, WIPI1, DCAF5, LDLRAD3,
BTBD7, NRP1, FNBP1, BTBD10, BAIAP2L1, ATG13, RAD9A, TSC22D1, HECW2, TTC7A, USP36, RPL13A, TMTC2, TRIM44, PALS2, RRAS2, RPS16, SLC7A2, AUTS2, PLD5, NHS, GLG1, PYGB, NCOA6, SKIL,
OSBPL10, RIMKLB, PRKD1, GOLGA4, NR4A1, RGS17, ERC2, DPY19L3, EEF2, SFSWAP, PDIA6, CTBP2, GTF2E2, EZR, BPTF, AQP3, PMEPA1, LHFPL2, AGR2, SLC38A1, GNB5, CCDC68, PLCB4, PARP4, TMC5,
KMT2C, DCBLD2, EPS8, FBXL4, PSME4, PAFAH1B1, LRRFIP1, AFF4, RPS6, WDR45B, ATXN3, SFMBT2, SEC23A, FOSL1, KANK1, GTF3C2, TAF1B, RCN1, DCDC2, RNF216, TCF25, FILIP1, SH3D19, BCAR3, SBF2,
TMEM165, DENND5B, RPL8, SRGAP1, MAP1B, CACNA1D, IPO7, ARPC2, EPS15, ARHGAP5, LPGAT1, PBX1, TCF7L1, PITPNA, UNC5D, RARRES1, HDAC4, SENP6, SMOC1, BMPR1B, LOC102724023, CAMSAP2, ARHGAP21, CADM1, TRIM33,
EXOC6, RHOQ, OGA, BICC1, PDIA5, CAMK1D, INO80, YWHAZ, RRBP1, GGNBP2, MUC5AC, ZNF367, CALR, ASH1L, ECPAS, DENND5A, BMP6, VIM, BMPR1A, BMPR2, GPCPD1, ANK3, SEC31A, FAM107B, PARVA,
TFPI, TANK, DNM3, NTN4, UNK, PTPRF, LITAF, ZSWIM5, PHLPP2, FER, SYT1, DCTN4, PLA2G4A, ZCCHC7, ZHX2, NHSL1, MYO1B, P4HB, TMEM117, ELOF1, AGO3, NSRP1, PCNX2, UACA, DNAAF9,
RPL23, CRIM1, RDH10, CRACD, FUT8, RALGAPA2, IDE, PBRM1, KCNK6, RPS6KA5, PPP2CB, FRMD5, GORASP2, CCDC91, MAP3K2, VPS4B, SUSD1, VPS54, ITGB4, CEMIP2, BHLHE40, MUC5B, LRP1B, HGSNAT, TTC3,
MYO1D, SLC23A1, PDIA3, RNF115, UTRN, SELENOI, ITM2C, TNRC18, ATAD2B, CUL3, RPS9, CDC42BPA, PDE8B, TPT1, GALNT15, RAB1A, LRPPRC, NIN, CARS1, ADGRG6, FOXO3, ALCAM, SND1, DNAH14, TTL

Down-regulated or lower (500):
MEGF9, R3HDM2, LASP1, PM20D1, ANKRD28, THRB, NCOA3, SLMAP, HIBCH, MAVS, HECW1, FBXW11, WDR70, LMTK2, KPNA2, P4HA1, SHMT1, LARP4B, SLC3A2, CNTN1, IRF3, ADAM10, CENPF, KPNA6, CYP24A1,
EIF3H, CTSD, CACNA2D1, NQO1, TASOR2, CNOT10, ATAD2, TUFM, RPTOR, NIBAN2, DCP1A, DNA2, AKR1B1, PDS5A, ALPK1, CSNK2A2, DBF4B, ATXN2, PA2G4, YWHAE, FBXO17, WDFY3, GPR135, TPM4, RAD51B,
NUP210, MORF4L1, TRIM25, ACTR3, VPS8, S100A4, OSGIN2, MEIS2, UGDH, CTDSPL2, RBMX, DIAPH3, GCNT3, POLR1A, TK1, KRT7, SSH2, WDR62, HSP90AA1, NEK7, CLU, ALDH1A1, NT5C2, NUCKS1, FOXK2,
PRR14L, SRBD1, COL5A2, CTDSP1, ST3GAL2, TOPBP1, RGS20, IGFBP4, TEAD1, SPIDR, PDE4D, ASTN2, VRK1, MPG, CPEB2, CBX1, FLNB, RFWD3, MLLT10, ANXA1, RAB28, TTC21B, FGD6, FRAS1, PDE10A,
RAB10, CRYBG3, CNIH1, COBL, MMS22L, ZNF638, NEDD8, LRIF1, RAD21, SERBP1, FBXO22, NDC1, FANCM, NCAPG2, CEP170, HIF1A, MBNL1, RPL19, NUP153, CKAP5, RTN4, GPC6, MAPKAP1, DHDDS, ABCC2,
CXXC1, ACIN1, SLC38A9, SECISBP2L, GIGYF2, SPTBN1, TTC28, MAN2C1, BRI3BP, JUP, GPR39, FXYD5, CAVIN1, TFAP2A, THSD7A, HGD, CSDE1, XIAP, PSMD1, NUMA1, TOP3A, ZBTB20, ERO1A, ARSL, YY1AP1,
SYNRG, CEP128, PKM, LIMD1, CIP2A, UBAC2, ATP1A4, MYBBP1A, LRP6, ERMP1, KIF11, PCDHB16, CENPE, NUP62, MRTFA, SYAP1, NFE2L2, ANO10, BTBD1, ASPM, KIF23, COX5A, KDELR1, UBE2D2, SEC11A,
CEACAM6, ACTN4, IFT81, RPL27, RSU1, PRKDC, CAMK2D, SMAD6, PDE7B, METTL15, AHNAK2, FAF1, HP1BP3, SETD5, NOP58, PRRC2C, TNFRSF10B, ITGB1, MDM2, ARHGAP35, UBL4A, NBEAL1, HACD3, CEP290, ARB2A,
SEMA3C, CLIP2, KATNBL1, TRIM28, CD81, SLC2A1, TUBA1B, SLC38A6, CCT2, RTN3, NCOR1, TM4SF1, ANP32B, DIP2B, LDHB, FOXM1, PHIP, DNAJC5, TOP2A, C5, PARD3B, ATAD5, ECT2, TRPM7, TMCC1,
TPI1, KRT81, MYO10, SERPINA2, ENO1, PLCE1, COX6A1, CHD4, SLC7A5, CLIP1, KRT8, BRIP1, POLE, KTN1, CYB5B, TUBB, SCLT1, NENF, INTS1, PIF1, SGCE, WWC1, SYNGR2, ARHGAP11B, CSGALNACT1,
GLIS3, ORC3, PACS1, ABCC1, SNRPG, NRCAM, INTS9, GAPDH, TACC1, GPHN, NR6A1, CORO1B, TMTC3, ALDH2, EIF5AL1, UBA2, PARN, TNFRSF1A, DHX32, NUMB, HERC2, ARRB1, TRIP4, WDR41, TAOK3,
PPM1G, DDX6, PRIM2, TRIOBP, VPS36, PTGES3, SAMD8, SLC1A5, CEP112, NR2F2, COP1, TNPO1, PRR11, RFX7, TXNRD1, VDAC2, FLNA, HNRNPH1, AKR1C3, GPRC5A, CAPNS1, MCM4, GTF2F2, PROCR, PPCDC,
FANCA, FCHSD2, ARHGDIA, ABI2, KRT18, PTK2, CMSS1, PHGDH, CFDP1, ARID1A, AKR1B10, XPO1, PLEKHA6, PRDX1, DNASE2, MAP3K14, GALM, TUBGCP2, LOC112694756, DAPK1, R3HDM1, IKBIP, ANKRD52, DHTKD1, MGST1,
EHMT1, MPZL1, TMPO, ANO6, TPX2, TBCD, UBE4B, CENPP, COX8A, MDH2, EPHX1, FKBP15, UBASH3B, SKA2, HSPH1, ERGIC1, FHL2, PALLD, FGA, PLOD2, CDC25C, LDAH, KANSL1, SMAD3, EIF4G1,
CCDC47, CDR2, CDCA2, H1-3, SETX, CTPS2, FANCI, POFUT3, MUSK, CENPV, AKAP6, ADAM17, TKT, PARG, MPHOSPH9, POTEF, SANBR, DCAF10, AKR1C2, VPS72, BIRC6, BCAS1, SRFBP1, CCT4, LSM12,
MAP4K3, KNOP1, MYOF, LPP, NEMF, GTF2I, LDHA, ZC3H3, POLK, REXO2, FTL, PFKFB3, KIF18B, EAPP, PSMA4, HMGA1, CPT1A, POLR2L, TLN2, HIP1, AFG2A, ZFR, MAML3, PMS1, NEIL3,
AKR1C1, MTCL2, TNFAIP1, MSI2, TPM3, PROC, PDE3A, BRCA1, TBX18, ADCY9, KPNB1, USP34, SERPINE1, UBXN4, RPLP1, TSLIG1, SMC4, GULP1, VWA8, PRKCSH, PLEC, HERC4, AOPEP, PPP6R2, OLA1,
UTP20, PIBF1, STIL, S100A10, KANK2, FANCD2, UBE2H, TNRC6A, MYO19, MYO18A, LTBP3, SIPA1L3, PHF21A, TANGO6, NCAPD2, ABCC4, RAB14, MKI67, MARCHF6, PHB1, ZNF106, GANAB, GNPDA1, SLK, EPDR1,
BSG, STK38, TAPBP, ASPH, DNAJC11, TBC1D5, NFATC3, S100A6, DNAJA3, MGLL, ZC3HAV1, STX8, RBL1, PHC3, ATG7, QKI, ANAPC5, ZMYND11, ZNF609, NBR1, ANXA4, ASXL1, JPT1, NT5C3A, SPTLC2,
PFN1, DOCK10, ANXA7, PMPCA, ACER3, EEIG1, CMIP, EIF5, GPX2, TNS3, TMSB4X, EHBP1, PTGR1, PECR, KIF4A, SAE1, GPATCH8, HEATR5A, ALG8, CLCN3, CHCHD3, CEP192, XRCC5, RNASE12, AP1S3
